# FBH1

Organism: Homo sapiens
Source: CM4AI KOLF21J CRISPRi Gene Perturbation Atlas, Harmonizome

Up-regulated genes (251):
ABCG8, ACKR1, ADD2, ADGRF5, AGT, ALKBH8, AMDHD1, ANGPTL6, ANKRD33, ANO2, ANXA8, AP5S1, APOC4, APOL5, AQP7, ARHGAP1, ARHGAP17, ASB4, ASB5, ATF6B, ATP6V0A1, BBS9, C10orf88, C4orf17, C7orf57,
CCDC179, CCDC184, CCDC22, CCDC32, CCDC87, CCIN, CCL27, CCNO, CCR6, CD180, CEBPE, CEP72, CFAP126, CFAP45, CGB7, CHI3L1, CHRM4, CHRNB3, CIST1, CLDN9, CLEC19A, CMTM5, CREG2, CRIPTO, CST1,
CX3CR1, CXorf65, CYP3A43, DBN1, DIPK1C, DLL4, DNAAF6, DNALI1, DPP6, DRC7, DTNB, DUSP3, EGR2, ELL, ESR1, ETV3L, EXOC1L, FADS6, FAM216B, FAM78A, FCMR, FNBP4, FZD1, GCOM1, GCSAML,
GFAP, GGTLC2, GIPC3, GJD2, GJD3, GLUD1, GLYATL1B, GNAT1, GPR151, GPR20, GPR52, GRN, GTSF1, GYPB, H2BC3, HBZ, HHATL, HHIPL2, HK3, HLA-DRB5, HNF1B, HSH2D, HYPK, IGFL3, IL12RB1,
IL2RA, IL36G, IMP4, IMPG1, ISL2, ISLR2, ITGA8, KCNJ15, KLK4, KNG1, KNTC1, KRT78, LANCL3, LETMD1, LEUTX, LHX2, LOC124903233, LRRC24, LRRC31, LRRC4C, LRRC74A, LYPD5, MAL, MAMDC4, MAPDA,
MARCOL, MCHR1, MEIOSIN, MGAT2, MIA, MIEF1, MMP20, MOB3C, MPEG1, MRC1, MS4A12, MS4A13, MUC17, MUC20, MUC6, MYH13, MYOM3, NAA11, NANOGP8, NBPF15, NDUFB6, NECTIN4, NIPAL4, NLGN1, NLRP11,
NMBR, NPTN, NR1H4, NUDCD2, NUDT18, NWD1, NXPE1, OOSP4B, OPCML, OR10AG1, OR2A25, OR2B6, OR56A3, OR7D2, OSGIN1, OSTN, OXER1, PAFAH1B2, PAG1, PAGR1, PATE1, PCDH8, PCDHA8, PCDHGA7, PDCD1,
PEAK3, PIGA, PIGZ, PIK3IP1, PIP5K1B, PPEF2, PRR22, PRR35, PRR4, PSCA, PSMD5, PTPRO, RAB37, RAB44, RASAL3, RCHY1, REST, RGCC, RLBP1, RNASE6, RSL1D1, RSPH6A, RTL8A, RTN3, RUFY4,
RUNX3, RYR1, SDR9C7, SERPINB3, SETSIP, SFTPD, SIRPG, SIX6, SLC22A4, SLC25A23, SLC26A5, SLC35D3, SLC4A1, SLC9A4, SNAI2, SNAP91, SNUPN, SPMAP2L, SRGAP2B, SRPX2, SSTR1, ST8SIA6, STEAP2, STING1, STK26,
SYT15, SYTL2, TAPBPL, TC2N, TCF24, TDO2, TENT5D, TGM4, TMEM145, TMEM163, TMEM176B, TNFRSF14, TPTE, TRHDE, TRIM55, TRPM5, TTC24, TTR, TYR, UBXN2B, UGT1A8, VAMP7, VEGFA, XRCC4, ZNF366,
ZSCAN5B
